Organism: Homo sapiens
Source: Enrichr library LINCS L1000 Chem Pert
Set type: genes differentially expressed after treatment with a drug or compound
Resource: https://clue.io/

Up-regulated or higher (102):
- AOX1 (aldehyde oxidase 1)
- ZRSR2 (zinc finger CCCH-type, RNA binding motif and serine/arginine rich 2)
- AMZ2 (archaelysin family metallopeptidase 2)
- COQ8A (coenzyme Q8A)
- EPS8 (EGFR pathway substrate 8, signaling adaptor)
- CEP97 (centrosomal protein 97)
- CD80 (CD80 molecule)
- LAP3 (leucine aminopeptidase 3)
- PMVK (phosphomevalonate kinase)
- PTPRF (protein tyrosine phosphatase receptor type F)
- CRY2 (cryptochrome circadian regulator 2)
- SNCA (synuclein alpha)
- ZP2 (zona pellucida glycoprotein 2)
- ADAM11 (ADAM metallopeptidase domain 11)
- AMT (aminomethyltransferase)
- UBE2C (ubiquitin conjugating enzyme E2 C)
- PPP1R14B (protein phosphatase 1 regulatory inhibitor subunit 14B)
- MNAT1 (MNAT1 component of CDK activating kinase)
- C2CD5 (C2 calcium dependent domain containing 5)
- ADH5 (alcohol dehydrogenase 5 (class III), chi polypeptide)
- PRCP (prolylcarboxypeptidase)
- CCDC144A (coiled-coil domain containing 144A)
- ALDOB (aldolase, fructose-bisphosphate B)
- ALG12 (ALG12 alpha-1,6-mannosyltransferase)
- MBNL2 (muscleblind like splicing regulator 2)
- SYNGR3 (synaptogyrin 3)
- TRIM13 (tripartite motif containing 13)
- MAIP1 (matrix AAA peptidase interacting protein 1)
- PAX4 (paired box 4)
- LOXL1 (lysyl oxidase like 1)
- ACTG1 (actin gamma 1)
- RITA1 (RBPJ interacting and tubulin associated 1)
- ITGB3 (integrin subunit beta 3)
- BTBD2 (BTB domain containing 2)
- ADAM10 (ADAM metallopeptidase domain 10)
- IGHM (immunoglobulin heavy constant mu)
- PODXL (podocalyxin like)
- APBA1 (amyloid beta precursor protein binding family A member 1)
- ALDH3A2 (aldehyde dehydrogenase 3 family member A2)
- CDH3 (cadherin 3)
- CYP2J2 (cytochrome P450 family 2 subfamily J member 2)
- EML3 (EMAP like 3)
- DICER1 (dicer 1, ribonuclease III)
- ADCY2 (adenylate cyclase 2)
- EPOR (erythropoietin receptor)
- EIF3M (eukaryotic translation initiation factor 3 subunit M)
- CCL25 (C-C motif chemokine ligand 25)
- VWA7 (von Willebrand factor A domain containing 7)
- FBXO9 (F-box protein 9)
- CYP2W1 (cytochrome P450 family 2 subfamily W member 1)
- ST3GAL6 (ST3 beta-galactoside alpha-2,3-sialyltransferase 6)
- POLR1HASP (POLR1H antisense, pseudogene)
- NPY (neuropeptide Y)
- NOTCH1 (notch receptor 1)
- PMPCA (peptidase, mitochondrial processing subunit alpha)
- CHRDL1 (chordin like 1)
- TNK2 (tyrosine kinase non receptor 2)
- CTF1 (cardiotrophin 1)
- AGPAT2 (1-acylglycerol-3-phosphate O-acyltransferase 2)
- CEP76 (centrosomal protein 76)
- HSD17B11 (hydroxysteroid 17-beta dehydrogenase 11)
- SMC1A (structural maintenance of chromosomes 1A)
- CTTN (cortactin)
- SLC5A6 (solute carrier family 5 member 6)
- RBM15B (RNA binding motif protein 15B)
- GREM2 (gremlin 2, DAN family BMP antagonist)
- CBLL1 (Cbl proto-oncogene like 1)
- C11orf71 (chromosome 11 open reading frame 71)
- PNLIPRP2 (pancreatic lipase related protein 2 (gene/pseudogene))
- BBLN (bublin coiled coil protein)
- ERLIN1 (ER lipid raft associated 1)
- PLCE1 (phospholipase C epsilon 1)
- CD40 (CD40 molecule)
- AP2S1 (adaptor related protein complex 2 subunit sigma 1)
- NR2F6 (nuclear receptor subfamily 2 group F member 6)
- PKP3 (plakophilin 3)
- ABR (ABR activator of RhoGEF and GTPase)
- HSP90B1 (heat shock protein 90 beta family member 1)
- PTK2B (protein tyrosine kinase 2 beta)
- DST (dystonin)
- NR0B1 (nuclear receptor subfamily 0 group B member 1)
- MELK (maternal embryonic leucine zipper kinase)
- GAPDH (glyceraldehyde-3-phosphate dehydrogenase)
- ASRGL1 (asparaginase and isoaspartyl peptidase 1)
- TMEM258 (transmembrane protein 258)
- DAPK1 (death associated protein kinase 1)
- HSPH1 (heat shock protein family H (Hsp110) member 1)
- CPD (carboxypeptidase D)
- CDHR1 (cadherin related family member 1)
- GLP2R (glucagon like peptide 2 receptor)
- NR0B2 (nuclear receptor subfamily 0 group B member 2)
- SMNDC1 (survival motor neuron domain containing 1)
- DTL (denticleless E3 ubiquitin protein ligase adapter)
- CYP3A4 (cytochrome P450 family 3 subfamily A member 4)
- IFNGR1 (interferon gamma receptor 1)
- RFX1 (regulatory factor X1)
- PMP22 (peripheral myelin protein 22)
- AMACR (alpha-methylacyl-CoA racemase)
- ZNF839 (zinc finger protein 839)
- COL1A1 (collagen type I alpha 1 chain)
- TBC1D1 (TBC1 domain family member 1)
- ZNRF4 (zinc and ring finger 4)

Down-regulated or lower (41):
RGS2, BTG3, BZW1, FAM120A, MTNAP1, HESX1, BAHCC1, CALCOCO1, TMEM230, ACKR4, GFRA2, STAT5B, KCNK5, AQP1, TMCO1, LDAH, MYO1F, ENPP1, SNTB2, CEP135, RPN1, XBP1, NRP1, GFI1B, YRDC,
H2BC11, GGTLC2, HAVCR1, LHCGR, CLASRP, GOLPH3, CBX8, CLPTM1, HROB, ASGR1, RTN2, FAM13A, CDC45, GRIA3, EGR1, CAD

Gene list: CPC006 HA1E 6H-sirolimus-10.0
